Organism: Homo sapiens
Source: Enrichr library RNAseq Automatic GEO Signatures Human
Set type: genes differentially expressed between conditions of a GEO RNA-seq study

Up-regulated or higher (250):
PTGR1, LPCAT3, ONECUT2, ATP1A1, TMTC1, RBP4, ERBB3, GUCY2C, RAB11FIP4, CHDH, ACAA1, ETFDH, GSTA1, ACSS3, FGL1, CTSE, HABP2, SLC46A1, PRSS1, SPINK1, UGT2B11, SLCO2B1, CYP2C8, PHKA1, DPP4,
LRATD1, SOWAHB, ESRP1, HMGCR, AKR1C2, ANXA4, ETFB, TINAGL1, COQ10A, PLAAT3, SQSTM1, SPTLC3, RAB17, MT-ND3, GDF15, FGFR3, DPYD, PCK1, CPM, S100P, PHYH, DNAJC22, GPAT3, ITIH2, HPN,
TMT1B, SGK2, HSDL2, HSD17B4, LPIN1, KLF9, THRB, LAMA1, CYP1A1, EPHA1, IL6R, NALF2, SPP1, HR, FGG, HKDC1, B3GNT3, EPCAM, ESRP2, ENTPD5, SCD, STX3, PRR15L, SLC6A6, MET,
CEACAM1, CREB3L3, ACSL5, MARVELD3, FGFR4, AIFM2, MT-ND5, LCT, MAOA, FADS1, SLC30A10, TRPM6, CPT1A, TP53INP1, IL2RG, ELOVL6, MPC2, OSGIN1, EPAS1, TMEM37, LDLR, FOXA1, NRCAM, FADS2, CEACAM5,
PPARG, CYP2C19, EPS8L2, SERINC2, COL2A1, ADGRG7, SPHK2, UGT2B4, SCNN1B, CA2, GDA, DHCR7, GJB1, F2, TXNRD1, FABP1, RNF128, UGT1A4, NBEAL2, TKT, SCNN1A, POR, PDK4, CLDN7, TM4SF4,
DHCR24, MGLL, PIR, IDH1, SLC29A4, PLEKHG6, ME1, LRRC31, HMGCS2, SLC29A2, FECH, FGA, ZBTB16, AOX1, SRXN1, NEU1, CYP51A1, GP2, SEMA6A, SNTB1, UGT1A5, AP1M2, SERPINA1, EBP, PLIN2,
ACSL3, SLC38A4, B3GAT1, DHRS7, PLCXD1, HMOX1, FTL, DBI, OTULINL, APOC1, AKR1C3, ABHD3, AKR1B1, STAT1, GCLM, CYP3A5, HGD, APOL6, SLC44A1, FGB, G6PD, INSIG1, ABCD3, CHST9, ABCG2,
STAP2, SLCO4C1, CPD, MT-ND6, ONECUT1, HTATIP2, FXYD3, CTSD, AGTR1, AKR1C1, LIPC, CTSL, MUC13, MEP1A, PDZK1, FXYD2, ANGPTL4, ABCC2, PRSS22, NPC1L1, SERPINB1, SPON2, PLA2G5, RBM47, AL135787.1,
AMBP, GSR, RDH11, HHEX, MGAT4A, PITPNM3, PSD4, TP53I3, AGPAT2, TMPRSS2, VIL1, SDC1, AKR1B10, ALDH1A1, DPP7, GPX2, MGST1, PRSS8, F13B, APOE, CDH1, SLC6A11, CDX2, HSD17B2, SLC5A5,
SLC17A4, FDFT1, PRSS2, FKBP5, MARVELD2, ABCC3, HSD17B11, PHKA2, CYB5A, GCNT3, MSMO1, KRT20, SELENOP, GPX3, TMEM135, FLVCR1, RASSF4, NQO1, A1CF, APOA2, HNF4A, CDS1, FTH1, CEBPA, UGT1A1

Down-regulated or lower (250):
ACKR3, ACTA1, ACTG2, ADAM19, ADAMTS15, ADAMTS4, ADAMTS8, ADAMTSL1, ADGRA2, AKAP6, ANGPTL2, ANKRD1, ANO1, ANO4, ANOS1, APLNR, ARHGAP28, ARHGDIB, ARID5A, ARSI, ASPN, ATF3, ATP1B4, ATP2A3, BGN,
C12orf75, C1QTNF6, CASQ1, CAV1, CAVIN4, CCDC80, CCL2, CCN4, CD14, CD200, CD44, CDH11, CDH13, CDH5, CDH8, CDKN2B, CER1, CFH, CHSY1, CLSTN2, CNN1, COL15A1, COL16A1, COL1A1, COL23A1,
COL3A1, COL4A2, COL5A1, COL5A2, COL6A2, COLEC12, COLQ, COTL1, CPXM1, CRABP2, CRB2, CREB5, CRIM1, CRMP1, CSPG4, CSRP3, CTNNA3, CXCL12, DACT1, DCHS1, DCN, DDR2, DRP2, ECM1, EDIL3,
EHBP1L1, EMCN, EMILIN1, ETS1, EXT1, FAP, FHL1, FILIP1L, FMNL3, FMOD, FOXC1, FOXC2, FOXS1, FSCN1, FSTL1, FSTL3, FXYD5, FXYD6, GBP4, GEM, GJA1, GLI1, GLIPR1, GNG2, H2BC21,
HAPLN1, HECW2, HHIP, HIC1, HMGA2, IER3, IFI16, IGDCC4, IGF1, IGFBP3, IGFBP6, IGSF9B, IL33, INHBA, INHBE, INPP4B, ITGA4, ITGA8, ITGA9, ITGB3, KCNMB1, KCNN2, KCNQ5, KCNV1, KCTD12,
KIF21B, KIF5A, KRT80, LGALS1, LIF, LMO2, LMOD2, LOX, LOXL2, LRIG1, LRRC17, LRRC55, LTBP4, LZTS1, MAMLD1, MCAM, MELTF, MFAP4, MGP, MICAL2, MMP14, MMP2, MN1, MRC2, MSN,
MTUS1, MXRA5, MYADM, MYH10, MYH7, MYL2, NES, NFATC1, NHS, NKAIN4, NOTCH3, NOVA2, NRG1, NRK, NRXN1, NTM, OXCT1, P2RX1, P3H2, PAK3, PCDH10, PCOLCE, PDE3A, PDLIM3, PDLIM7,
PDZRN4, PEAR1, PHLDA1, PLVAP, PLXDC2, PLXNA2, PODN, PODXL, POSTN, PPP1R15A, PPP1R18, PRRX1, PTGIS, PTGS2, PTHLH, PTPRB, PTPRH, PYCR1, RAB3C, RAI14, RBP1, RCN3, RHOJ, RRAD, SERPINB2,
SFRP1, SHISA3, SHISA6, SLC16A12, SLC25A23, SLC43A3, SLN, SOCS3, SORBS2, SPARC, SPOCK1, SPON1, SSC5D, ST6GALNAC3, STC2, STRA6, SULF1, SYNPO, SYNPO2L, SYT9, SYTL5, TAC1, TAGLN, TBX18, TCAP,
TCF4, TEK, TENM2, TGFB1I1, TGFB2, TGFB3, THBD, THBS3, THY1, TIMP2, TIPE3, TMEM255A, TMEM71, TNC, TNFAIP6, TNFRSF11B, TNNI3, TNNT1, TPM1, TPM2, TUBB2B, VIM, WNT4, XRCC4, ZEB2

Gene list: Hif-1Α Pparα T3 Igf-1 GSE125862 1
Study: GSE125862
